Gene set: MCF7 ENMD-2076 10UM 24H
Species: Homo sapiens
Database: Enrichr library Sciplex Drug Perturbation Signatures 2025
Set type: genes differentially expressed after treatment with a drug or compound
Resource: https://jaspar.elixir.no/

Up-regulated or higher (496):
AAK1, ABCC5, ABHD2, ACAP2, ACER2, ACSL3, ACSS3, ACYP2, ADAM2, ADAMTS19, ADCY9, AGO3, AGO4, AGR3, AKAP10, AKIRIN1, ALCAM, ANXA4, ARCN1, ARF1, ARFGEF1, ARFIP2, ARHGAP24, ARID1B, ARMH4,
ARPC1B, ARPP19, ARRB1, ARSD, ASTN2, ATF7IP, ATL2, ATOSA, ATP13A3, ATP8B1, ATP8B2, ATRAID, ATRNL1, ATXN3, AUH, AVL9, BABAM2, BASP1, BAZ2A, BAZ2B, BBX, BCAS3, BCAS4, BMP5, BNIP3L,
BRAF, BRD3, BTBD9, BUD31, CALCR, CAPN2, CARNMT1, CASK, CCDC125, CCDC170, CCDC47, CCDC91, CCNL1, CD44, CDH18, CDK13, CELSR2, CERS4, CFAP44, CHD6, CHKA, CHST15, CLDN3, CLDN4, CLDN7,
CLEC16A, CLTA, CNKSR3, COBL, COPB1, CORO1B, COX6C, CPEB2, CPEB3, CSAD, CSTPP1, CTBP2, CUEDC1, CUL4B, CUX1, CYB5R1, CYTH1, DCAF10, DCDC2, DCTN4, DDAH1, DEPTOR, DHRS7, DLG5, DMD,
DMGDH, DNAAF9, DNAJB6, DNMT3A, DOCK3, DPP9, DRAM1, DSCAM, DST, DTNA, DUSP16, DZIP3, EEIG1, EGFL7, EHMT1, EIF1, EIF2AK3, ELAPOR1, ELOF1, ELOVL2, ELP2, ENSA, EPHA6, EPN2, ERBB4,
ERC2, ERMP1, ESR1, ESYT2, EVL, EXD3, EXOC4, FAAH2, FAM174B, FAR1, FASN, FAXDC2, FBP1, FBXO11, FBXO28, FDPS, FERMT2, FHIP1A, FOXK2, FOXN3, FOXO3, FOXP1, FRS2, FRYL, FTH1,
FTL, FXYD3, GAB2, GALNT11, GGA2, GINM1, GKAP1, GLCCI1, GNA13, GNAI2, GNPTAB, GPATCH2, GPBP1L1, GPC6, GREB1, GREB1L, GRIK5, GRN, GULP1, H2AC6, H2BC15, H2BC21, H2BC5, H2BC8, H3C4,
H4C8, HEATR5B, HEATR6, HECW2, HELZ, HERC4, HIF1A, HIVEP3, HMGCS1, HNMT, HOOK2, HP1BP3, HS3ST3A1, HS6ST1, HSDL2, HSPA1A, ICA1, IER3, IGF1R, IGFBP5, INO80D, INSIG1, INSR, IP6K1, IQANK1,
IQCB1, ITFG2, ITGA2, ITGB5, ITPR2, IWS1, JAK2, JMY, JUND, KANSL1L, KAZN, KBTBD2, KIAA0319L, KIAA1217, KLHL13, KLHL24, KLHL5, KYNU, LACTB2, LARGE1, LARP4B, LATS1, LCORL, LDLR, LGALS3,
LLGL2, LMBR1, LRBA, LRP1B, LRRC37A3, LTBP1, LYPD6, MACC1, MAL2, MALRD1, MAN1A1, MAP2K5, MAP3K3, MAPK8, MBOAT1, MBOAT2, MBTPS1, MDGA2, MDK, MDM2, MED12, MED13L, MFSD1, MGAT4A, MICU1,
MKNK2, MLPH, MMAB, MMP16, MON2, MORF4L2, MPP7, MRTFB, MSI2, MTCH2, MTG2, MTSS1, MVD, MYL12A, MYLIP, MYO15B, MYO16, MYOF, N4BP2L2, NAALADL2, NAV1, NBEA, NCAM2, NCKAP5, NDFIP1,
NECAB1, NEDD9, NFE2L1, NIPAL2, NIPBL, NOS1AP, NPAS3, NPY1R, NQO1, NRCAM, NSMCE2, NUCB1, NUCB2, OCRL, OGDH, OSBPL10, OSBPL8, OSGIN2, PARD3, PARD3B, PARD6B, PATJ, PBX1, PCDHB16, PCED1B,
PCYOX1, PDCD4, PDE8A, PDXDC1, PDZRN3, PERP, PGPEP1, PGR, PHACTR4, PICALM, PIK3R1, PIP5K1A, PLAT, PLCD3, PLD3, PLEKHA6, PLXNB2, PNPLA7, PODXL, POLG2, POLR3A, PPFIA1, PPM1D, PPP1R1C, PREX1,
PRKAR2A, PRKG1, PRSS23, PSD3, PTMS, PTPN13, PTPN6, PTPRG, PTPRK, PTTG1IP, RAB10, RAB11FIP1, RAB18, RAB30, RAB3D, RAB5A, RABEP1, RABGAP1, RAD23B, RAI1, RALGAPA2, RALGPS2, RANBP10, RANBP9, RASEF,
RBM47, RDX, REEP3, REPS1, RETREG3, RFX3, RGS22, RGS6, RNASE12, RNASE3, RNF10, RNF111, RNF213, RNF43, ROBO1, RPL18, RPL3, RPL36, RPL38, RPP38, RPS11, RPS18, RSRP1, RUNX1, S100A13,
S100A14, SAMD12, SCAF11, SCAMP1, SCD, SDF4, SDK1, SEC16A, SEC63, SESN1, SESTD1, SET, SGCG, SGMS1, SH3BP5, SIAH2, SIK2, SIK3, SIL1, SLC12A2, SLC19A2, SLC1A2, SLC24A3, SLC25A13, SLC26A2,
SLC2A10, SLC30A9, SLC35E2B, SLC38A1, SLC39A10, SLC39A6, SLC43A2, SLC6A14, SMAP1, SMARCAD1, SMC5, SMIM14, SNED1, SNTB2, SNX25, SORT1, SOS1, SP3, SPATS2L, SPDEF, SPG7, SPINT1, SPOPL, SPTLC1, SPTSSB,
SQSTM1, SRGAP1, SRRT, SSBP2, ST14, ST6GALNAC2, STARD13, STAU1, STK38, STX5, SUPT3H, SVIL, SYT1, SYTL4, TACC2, TANC1, TBC1D9, TCF12, TESK2, TFAP2A, TFAP2C, TFDP2, THRB, TIMP3, TLE1,
TMBIM6, TMCC1, TMEM117, TMEM135, TMEM59, TMEM64, TNKS2, TOB1, TOM1L2, TPST1, TRPS1, TTC1, TTC17, TTC6, TTLL10, TXNRD1, UBE2B, UBE2H, UBE2R2, UBE3D, UBR3, USP25, USP32, USP54, UST,
VAMP8, VAV3, VGLL4, WDPCP, WIPF1, WIPI1, WWP1, WWP2, WWTR1, XBP1, XRN1, YIPF4, YPEL3, ZDHHC20, ZFC3H1, ZFYVE1, ZKSCAN1, ZMYM4, ZNF282, ZNF91, ZSWIM5

Down-regulated or lower (500):
IFNAR1, SLC25A24, COX8A, CSE1L, AP2M1, PCBD2, GCC2, KLHL22, PIK3CB, ATXN1, BRIP1, TUBB, CDV3, RPL30, AREG, FANCA, MCM4, RSRC1, RTN4RL1, EIF2AK2, RPS19, MAF1, CTNNA1, THSD4, HSP90AA1,
CXXC5, UBTF, SRMS, RAD51C, WWOX, VARS1, TRPM7, KTN1, CD81, SNRPA, KNTC1, CENPF, UGGT2, PXDN, PCNT, CDH15, ATAD2, CAMKMT, RASA2, OPA3, HNRNPF, BSG, CAPZB, SPTLC2, FGF12,
SF3B3, FANCM, XRCC5, RASAL2, LPP, NCAPD2, UGDH, CAMK1D, WAC, RPLP0, PDIA6, BIRC6, TPX2, CDC42BPB, ARPC2, CHD4, CFDP1, RAD21, DOCK1, RPL35, BAZ1B, CST3, VAV2, ANKRD11, H3-3B,
NCOR1, NHP2, MTHFD1, PIBF1, LY6E, GRHL2, DSPP, DTNB, SNRPB, RBM15, NUMA1, MRTFA, PRKD2, USP37, SERPINA3, OGA, PUM2, TRIO, HIPK1, THADA, TBL1X, RNPS1, SCUBE2, VDAC2, SYCP2,
GFRA1, CLSTN1, EMP2, SMYD3, MAP3K1, ZZZ3, MKI67, PFKFB3, COP1, USP14, CRTC3, CALR, EPS15, SPTBN1, TGFB2, POGZ, ETF1, ZFP36L2, DNAJC11, RPS6KB1, BRCA2, SLCO3A1, KPNB1, VMP1, SYNE2,
ASH1L, ASAP2, ZHX3, RMND5B, RPS12, HUWE1, BZW2, PFKP, PHIP, PMEPA1, RAB6A, SUCLG2, TUBD1, NOLC1, CCNI, ENO1, MELK, FAM168A, SMARCC1, PUM1, MPHOSPH8, CTPS2, PAWR, HACD3, MAVS,
SCAMP2, ACTN4, TRIP11, ATAD2B, CELSR1, MYO1B, VCL, KDELR2, DPP8, SEMA3C, NAA50, TYW1B, DNAJC1, PKM, BMP7, KIF2C, TMSB10, P4HB, CENPB, NDUFS8, SETD7, SRSF4, MRPS25, MCM7, GFOD1,
ABI2, YWHAB, NCAPG2, ZNF367, LOC112694756, CALM2, CADM1, HNRNPU, MSH3, TRIM37, MYO5A, DIAPH3, TXN2, POLA2, TET2, THOC7, GALNT10, MACROD1, RBPMS, DHTKD1, NR2F2, RNF216, CREB1, RHOBTB3, PRICKLE2,
NUCKS1, CENPP, PPP6R3, NHERF1, SRPK1, SKA2, PTPN11, ARHGAP11B, NRG3, NRBP1, NSD1, RANBP17, EYA2, ECE1, MARK3, MRPS34, MAP4, TANC2, SPIDR, IFITM3, CKAP5, TPM3, SPTAN1, TAF3, MTDH,
SASH1, EIPR1, THBS1, CCND1, SPATS2, BCLAF1, L2HGDH, POTEF, DLC1, GSTK1, B4GALT1, POLR2A, ACTN1, SMARCB1, E2F3, APPBP2, SIPA1L3, SNRPD2, DCAF7, ZNRF1, PARN, ATP5F1B, NHS, KANSL1, PDS5A,
CAPRIN1, COG8, CHD8, ZMYM2, RAD51B, AKAP13, HSP90AB1, UBE2G1, FLNA, SMC4, ADAR, NF1, NVL, USP42, BPTF, HNRNPAB, NEBL, TUBA1B, CLSTN2, DAAM1, KRT80, KIF4A, RUFY1, TANK, AGAP1,
AFTPH, LRIG1, GNAQ, FNBP1, TOP1, NRF1, DNAJC5, TCF7L2, CD63, MDN1, RPSA, ZC3H18, PRKDC, PA2G4, DHDDS, KRT19, RRP1B, RPS17, MCCC2, EIF2S1, PPP4R2, SETD5, PPIB, MSH2, MYADM,
RPS7, MAP3K20, ACTG1, ATXN7L1, SPAG9, TASOR2, SLC39A9, IFI27, PTPRA, RTN3, UBC, GATAD2A, STAT1, POLR1A, PTBP2, RPS6, FAU, TPM4, VCP, NUMB, NKTR, EEF2, DNM1, SLC9A1, MACROD2,
COL5A1, H1-10, IMMP2L, PKP4, SPRED2, EPHA4, LDHA, ERBIN, VKORC1L1, CLASP1, MPRIP, RERE, CLNS1A, BDP1, MYBL2, HS6ST3, ATP1A4, BAZ1A, APBB2, RPS8, PFN1, MKLN1, PRDM2, TNPO2, FAM20B,
CTSD, TNPO3, HNRNPA1, GINS1, ISG15, RPS2, CCSER1, NUDT3, CACNG4, TSC22D1, SPNS1, HSPB1, XPO1, UBXN4, LPCAT1, FANCI, POLE, ARIH1, KLHDC10, UGGT1, LIMS1, WASF2, KDM2B, RPS21, NRP1,
ZFP64, PRKCA, ANAPC5, RABGAP1L, ABL2, CALM1, ESYT1, PDXK, GNAS, PUS7, HNRNPUL1, IPO9, ZDHHC24, DSTYK, FUBP1, TPR, CMSS1, CCT3, ZMYND8, MYH14, KRT18, BUB3, VPS72, MGAT5, SLC25A5,
MED12L, DOCK7, KRT8, DNAJB14, RPL4, PABPC1, MREG, CDK5RAP2, TNFRSF12A, LGALS3BP, GAPDH, IARS2, TUBB4B, JPT1, RCC2, TUFM, EEF1A2, WDHD1, RPS3, COL18A1, POLA1, MICU2, CEACAM5, ANKIB1, PPP2R5E,
SUPT16H, PRNP, DGKH, CHLSN, IARS1, HSP90B1, LDLRAD4, RBBP6, TBCE, SLC1A5, NSD2, SRRM2, CEP128, NME1, CYBA, PCSK6, PRC1, TP53, RPLP1, SETDB1, RFWD3, PPM1G, NIBAN2, RACK1, PRR14L,
TIMELESS, INPP4B, ARSG, AK1, UBE2D3, EZH2, ZRANB3, PRRC2C, FAF1, PTPRS, GATAD2B, CSDE1, IFI6, CTNND2, EIF4G2, ZNF75D, TMEM245, KHDRBS1, AMZ1, NDUFA13, XYLT1, RAB31, ABR, TOP6BL, RBL1,
MYO5C, ANLN, XIAP, SND1, VEZT, GSE1, DDX6, COX7A2, ENOSF1, TJP1, TBC1D16, MLEC, TM9SF3, CYRIB, NRIP1, ATXN2, ZNF217, PBX3, METAP2, HACD2, PRIM2, GATA3, NUP160, CMIP, UBE4B
